# BRD-A44780397_-666_MCF7_24.0_h_10.0_um

Organism: Homo sapiens
Source: Harmonizome dataset LINCS L1000 CMAP Signatures of Differentially Expressed Genes for Small Molecules
Set type: small molecule perturbation
Association: gene-small molecule associations by differential expression of gene following small molecule perturbation
Measurement: gene expression by L1000 assay

Increased expression (48):
- 1060P11.3
- A2M (alpha-2-macroglobulin)
- ACADVL (acyl-CoA dehydrogenase very long chain)
- ADIRF (adipogenesis regulatory factor)
- AGTR1 (angiotensin II receptor type 1)
- AQP3 (aquaporin 3 (Gill blood group))
- ASNS (asparagine synthetase (glutamine-hydrolyzing))
- BCL6 (BCL6 transcription repressor)
- COL3A1 (collagen type III alpha 1 chain)
- CPA3 (carboxypeptidase A3)
- DACH1 (dachshund family transcription factor 1)
- DCN (decorin)
- DDIT4 (DNA damage inducible transcript 4)
- DENND1B (DENN domain containing 1B)
- DLK1 (delta like non-canonical Notch ligand 1)
- DNAJC12 (DnaJ heat shock protein family (Hsp40) member C12)
- DPYSL3 (dihydropyrimidinase like 3)
- ELANE (elastase, neutrophil expressed)
- ELF3 (E74 like ETS transcription factor 3)
- GUSBP11 (GUSB pseudogene 11)
- H1-0 (H1.0 linker histone)
- HERPUD1 (homocysteine inducible ER protein with ubiquitin like domain 1)
- IGFBP2 (insulin like growth factor binding protein 2)
- IGHD (immunoglobulin heavy constant delta)
- IGHM (immunoglobulin heavy constant mu)
- IGKV1-5 (immunoglobulin kappa variable 1-5)
- IGKV4-1 (immunoglobulin kappa variable 4-1)
- IGLJ3 (immunoglobulin lambda joining 3)
- IGLL3P (immunoglobulin lambda like polypeptide 3, pseudogene)
- IGLV2-23 (immunoglobulin lambda variable 2-23)
- IL1R1 (interleukin 1 receptor type 1)
- JAG1 (jagged canonical Notch ligand 1)
- LMOD1 (leiomodin 1)
- MAFF (MAF bZIP transcription factor F)
- MPO (myeloperoxidase)
- MVP (major vault protein)
- MYH11 (myosin heavy chain 11)
- PLA2G4A (phospholipase A2 group IVA)
- PON3 (paraoxonase 3)
- PSAT1 (phosphoserine aminotransferase 1)
- RFTN1 (raftlin, lipid raft linker 1)
- RTN2 (reticulon 2)
- SH3YL1 (SH3 and SYLF domain containing 1)
- SPRY2 (sprouty RTK signaling antagonist 2)
- STC2 (stanniocalcin 2)
- TACSTD2 (tumor associated calcium signal transducer 2)
- TLE4 (TLE family member 4, transcriptional corepressor)
- ZNF395 (zinc finger protein 395)

Decreased expression (9):
- BAG2 (BAG cochaperone 2)
- UCHL1 (ubiquitin C-terminal hydrolase L1)
- TYMS (thymidylate synthetase)
- PNMA1 (PNMA family member 1)
- MARCKS (myristoylated alanine rich protein kinase C substrate)
- PRSS23 (serine protease 23)
- KYNU (kynureninase)
- HMGCS1 (3-hydroxy-3-methylglutaryl-CoA synthase 1)
- RPA3 (replication protein A3)
